# CPD001 MCF7 6H-methotrexate-10.0

Organism: Homo sapiens
Source: Enrichr library LINCS L1000 Chem Pert
Set type: genes differentially expressed after treatment with a drug or compound
Resource: https://clue.io/

Up-regulated or higher (20):
ADAMTS8, CTNNAL1, CPNE6, BIRC5, COPS7B, TOX4, UCP3, IGHMBP2, ULK2, PMEPA1, ABHD6, HMOX1, HIC2, COPS8, KIFC3, CYP51A1, PTGDR, DNAJC6, DPYSL4, UTP14A

Down-regulated or lower (24):
ASGR1, ATXN7L1, FMO2, C6orf62, C2CD2, CMPK1, FUBP1, RPN1, FKBP4, HESX1, DYRK1B, CD4, AMZ2, CPNE3, CD3G, IFNA2, CHCHD7, BBS4, DAXX, DENR, B3GALT1, IARS2, CACYBP, DTNB
